Gene list: BRD-K77990919
Species: Homo sapiens
Database: Harmonizome dataset LINCS L1000 CMAP Chemical Perturbation Consensus Signatures
Set type: small molecule perturbation
Association: gene-small molecule associations by differential expression of gene following small molecule perturbation
Measurement: gene expression by L1000 assay

Increased expression (50):
- PFKL (phosphofructokinase, liver type)
- PSMD4 (proteasome 26S subunit ubiquitin receptor, non-ATPase 4)
- NFATC3 (nuclear factor of activated T cells 3)
- XIC (X chromosome inactivation center)
- ADCY10 (adenylate cyclase 10)
- GS1-600G8.3 (unknown transcript)
- SPINT3 (serine peptidase inhibitor, Kunitz type 3)
- ATXN2L (ataxin 2 like)
- PRPF40A (pre-mRNA processing factor 40A)
- TRAPPC10 (trafficking protein particle complex subunit 10)
- HEXA (hexosaminidase subunit alpha)
- OMG (oligodendrocyte myelin glycoprotein)
- MAGEB3 (MAGE family member B3)
- BSN (bassoon presynaptic cytomatrix protein)
- SSX7 (SSX family member 7)
- SLIT1 (slit guidance ligand 1)
- MCTP1 (multiple C2 and transmembrane domain containing 1)
- EXPH5 (exophilin 5)
- FUT9 (fucosyltransferase 9)
- CACNG3 (calcium voltage-gated channel auxiliary subunit gamma 3)
- STK32B (serine/threonine kinase 32B)
- MKNK1 (MAPK interacting serine/threonine kinase 1)
- ASPM (assembly factor for spindle microtubules)
- NKX2-2 (NK2 homeobox 2)
- RAB15 (RAB15, member RAS oncogene family)
- HOXB7 (homeobox B7)
- HEXB (hexosaminidase subunit beta)
- ZIC1 (Zic family zinc finger 1)
- ESR2 (estrogen receptor 2)
- GABRA2 (gamma-aminobutyric acid type A receptor subunit alpha2)
- TM9SF3 (transmembrane 9 superfamily member 3)
- TRIM66 (tripartite motif containing 66)
- CHN2 (chimerin 2)
- UBXN4 (UBX domain protein 4)
- CDC20 (cell division cycle 20)
- P2RY14 (purinergic receptor P2Y14)
- LINC02249 (long independently transcribed non-coding RNA 2249)
- RALBP1 (ralA binding protein 1)
- DLGAP2 (DLG associated protein 2)
- MOGAT2 (monoacylglycerol O-acyltransferase 2)
- ENTREP2 (endosomal transmembrane epsin interactor 2)
- TPT1 (tumor protein, translationally-controlled 1)
- SCN3A (sodium voltage-gated channel alpha subunit 3)
- A4GNT (alpha-1,4-N-acetylglucosaminyltransferase)
- ALPG (alkaline phosphatase, germ cell)
- AAK1 (AP2 associated kinase 1)
- KCNJ4 (potassium inwardly rectifying channel subfamily J member 4)
- STAG3 (STAG3 cohesin complex component)
- MYCT1 (MYC target 1)
- CORO1C (coronin 1C)

Decreased expression (47):
PLSCR3, NGRN, DLK1, NR2F1, JMJD6, ZNF532, VPS33B, SLCO3A1, NYNRIN, IFT81, LGALS3BP, LTBP1, FGG, MAPK7, SRD5A1, SIX2, CXCL12, ELN, ZNF185, PITPNM1, RPS4Y1, C1QTNF1, SH3PXD2A, PAEP, COL4A5,
SLC29A3, RHOBTB1, TNC, CACNA1G, ZBTB3, MAST2, UNC5B, ADGRE1, CETN2, SELENOP, ENO3, CYP2F1, TRAPPC9, DUSP2, LRRC14, MEAK7, TWNK, MCOLN1, CUL9, ASPHD1, IL17B, OSBPL1A
